Striatum RNA M40 Module (Mediumpurple3) PMID26900923
Homo sapiens, Enrichr library HDSigDB Human 2021

Study: PMID:26900923
Set type: gene signatures collected for Huntington's disease research
Resource: https://www.hdinhd.org/

Genes (259):
BABAM2, RETN, TXNDC12, SIGLEC6, PGAP3, CPPED1, IRAK1BP1, PANTR1, HDGF, GRB7, MRPS18C, CD320, DCTPP1, RAPSN, NXF2B, SRGN, EVL, NUDT16L1, NDUFA1, KREMEN2, DUSP2, ORAI2, PTN, SMPDL3A, TSPYL6,
SGCE, CHURC1, BTBD6, GSK3A, P2RY12, UGP2, CBY1, PCMT1, SIL1, PTRH2, PRR3, KIAA1143, H2BC6, CD302, ERG28, SMN1, POLR2E, H2BC21, COPZ1, NXF2, CEP57L1, TIMCC, STX4, MED4, ARF4,
LHX2, SUDS3, ZCCHC9, RBM7, PSPH, CDC123, HMGN2, PRELID3A, STAMBP, EIF4E3, GNA14, ARHGDIB, HMGB3, LSM2, GSR, DHRS7B, RPL27A, SNRPA1, METTL9, E2F5, ZDHHC12, CHMP7, EGFL7, NIP7, ACTB,
H2BC7, VHL, H1-2, CLPTM1L, SNF8, YWHAZ, MIEN1, ZNHIT3, CHRDL1, MAT2B, PABPC3, IFNGR1, RPA3, AP2M1, VDAC1, ARPC5L, STX6, CCL27, REEP6, SUMO3, CIAO2B, CRABP1, MED27, OLFML3, CDCA4,
LIPT1, SETD6, ALKBH2, MRPS9, SNRPD3, PDCD6, MRPS33, FXYD2, NEK6, CEP19, ATP5MK, KLHDC9, LCMT1, NRSN2, SLC35C1, BEX1, MCEMP1, LSM10, LEPROT, VRK3, TPBGL, SLA2, PIGBOS1, NUTF2, RAB12,
ACAA2, SUMO2, TRIM28, H2BC8, CGREF1, WBP11, IMPDH1, FHIT, CLIC1, CEBPZOS, FARS2, CRIPT, NT5DC2, CD68, SEM1, CHCHD4, UBL4A, FAM151B, METTL8, TCEAL5, RASSF1, ZMAT2, CNOT7, CD33, ANKRD37,
H2BC5, DAPP1, ORMDL3, TMEM107, CDPF1, ISCA1, UBE2G1, PSMG4, WASHC3, ISOC2, NDUFB10, ADCK1, BEX2, NRM, DAND5, TMED9, ZBTB42, UBC, MEPCE, INO80C, INAFM1, SNRNP27, NPY, BLOC1S6, MCM7,
MAL2, LYRM2, YIPF1, TCEAL3, HSD17B10, PBX4, DAP, XRCC4, YRDC, CHMP2A, H2BC11, HAPLN1, SS18L2, POMK, GATC, RCL1, PEX7, TERF2IP, SMN2, PABPC1, ZNF394, RPS27L, NAAA, H2BC10, PLEKHF2,
ZNF821, BORCS5, EMC4, DDX39A, ZNF419, LARP7, METTL23, ZNF773, PPP2R5C, UBB, ARAF, CCDC12, TRIM35, YBX1, COMMD10, DCDC2B, MYOM3, EPHX4, DOK2, DEFB115, SNRNP40, RHOA, CCDC59, GAL3ST3, PDAP1,
POLR2I, MAPKAP1, MKRN2, HSDL1, NPRL2, ECSIT, KIAA1191, DPH2, LRPAP1, ZNF32, SRD5A3, BCL7B, TMEM60, TSPYL1, DDIT3, HPF1, H2BC4, NHLRC1, PNRC1, AIF1, TMBIM4, PRPSAP2, ACTL6A, FAAP20, PPT2,
CHTOP, TFB2M, PWP2, FCRL2, DCTD, AIMP2, MRPS21, FBXW2, ADAMTSL5
